Organism: Mus musculus
Source: Enrichr library Gene Perturbations from GEO
Set type: genes differentially expressed after knockdown, knockout, mutation or overexpression of the named gene
Resource: http://www.ncbi.nlm.nih.gov/geo/

Up-regulated or higher (364):
1500009L16Rik 1500032P08Rik 1700025G04Rik 1700097N02Rik 2810416G20Rik 4930481A15Rik 4933430I17Rik 5430427G11Rik 9330133O14Rik 9430082L08Rik A230058F20Rik A530040E14Rik A630038E17Rik AA407782 AA407881 Aars1 Abcb1a Abhd4 Ccr9 Acot13 Acot7 Ada Adh1 Agtrap Alad
Aldh1l1 Aldh3b1 Aldoc Als2 Ank Ap2s1 Arrdc3 Art4 Asl Aspm Atg9a Atosb Atp5f1e Atp6ap2 Atp6v0b Atp6v0d1 Atp6v1d Atp8a2 Atxn1 AU021025 AU042950 AU044157 AV099323 Bank1 Bbof1
BC059841 Bhlhe40 Birc5 Bub1 C1qb C330006P03Rik Ca2 Ca9 Calhm6 Camp Carhsp1 Casp1 Casp4 Castor2 Cc2d1a Ccdc126 Ccdc136 Ccl3 Ccl4 Ccl5 Ccna2 Ccnb2 Cd200r1l Cd79b Cdc25b
Cdc45 Cdca2 Cdca3 Cdca5 Cdca8 Cdk1 Cenpe Cenpl Cenpw Cep250 Cep55 Cers6 Chaf1b Chil3 Chst11 Ckap2 Ckap2l Cks1b Cks2 Clspn Clstn3 Clybl Copz1 Coq4 Coro1b
Coro7 Coxfa4l3 Crip1 Ctsd Ctsl Cxcr3 Cyp51 D930003E18Rik Diaph3 Dnajc15 Dpp7 Dtx3 Dtx4 Dusp16 Dync2li1 E2f1 E2f2 Ecm1 Emilin1 Esco2 Espl1 F2r Fam221a Fbxl19 Fcgr4
Fgf13 Fignl1 Fnip1 Ftl1 Gaa Gab3 Gadd45g Gale Garin3 Gba1 Gimap7 Gins1 Glmp Glrp1 Glrx Gm15471 Gm15708 Gm2518 Gm7967 Gm8615 Gmnn Gnpda1 Gns Gpr107 Gpr108
Gpr137b-ps Gramd2b Gria3 Grina Grn Gstt2 Gzma Gzmk Gzmm Hcls1 Hexa Hint3 Hoxa5 Hpgds Ifit1bl1 Ifit1bl2 Ifitm10 Igf1r Igf2bp2 Ighg Igkj1 Iglv1 Igsf3 Iigp1b Il10ra
Inpp5a Ints2 Ippk Bri3 Jchain Katnb1 Kif11 Kif22 Kif23 Kif3a Klhl4 Klra8 Klra9 Klrg1 Kntc1 Lair1 Lamp2 Lcn2 Lgals3 Lgalsl Lilrb4a Limk2 Lockd Lpin2 Ltf
Lxn Ly6a Ly6c1 Ly6e Ly96 Lyrm7 Lzts2 Map3k5 Mela Mfsd6 Mgarp Mir22hg Mki67 Mlec Mns1 Mrtfa Ms4a4c Ms4a6d Mvb12a Mxd4 Myb Myl10 Myo1f N4bp2 Nacc2
Naga Ncapg Ncapg2 Ncln Ndufv3 Neat1 Neurl2 Nfe2l2 Ngp Niban1 Nif3l1 Nlrx1 Nmnat1 Nmnat2 Nrp1 Nrp2 Nudt14 Nusap1 Oas1g Oas3 Ostm1 Otulin Padi2 Patl2 Patz1
Pbk Pclaf Pcsk1 Pde2a Pet100 Pgpep1l Phyh Pik3r3 Plac8 Plin2 Plin3 Pltp Pmm2 Pole Pou2af1 Prdx4 Prr13 Prss30 Ptger2 Rab4a Ranbp10 Raph1 Rec8 Renbp Ripk3
Rnase4 Rnf170 Rnf216 Rnf227 Rragd Rrm2 S100a13 S100a4 S100a6 S100a8 S100a9 Scpep1 Sdf2l1 Serhl Serinc5 Serp2 Serpina3g Sesn1 Slc17a9 Slc25a35 Slc35f6 Slc39a4 Slc43a1 Slc43a2 Slc66a1
Slc6a19 Slc75a1 Smpdl3b Soat1 Spata2l Spc24 Spc25 Spdl1 Stard4 Stil Stmn1 Susd1 Sv2a Syce2 Syde1 Tasl Tbc1d4 Tbcel Tcf7l1 Tcirg1 Tcn2 Ten1 Tgfb1 Tgoln1 Tha1
Thada Themis2 Tk1 Tmem101 Tmem140 Tmem160 Tmem256 Tmie Tmt1a Tnfrsf13c Tnfrsf4 Tnnt1 Tom1 Top2a Tpp1 Trgv1 Trib3 Trim2 Trpm1 Tspan13 Tspan31 Tubb3 Uap1l1 Ubash3b Ube2c
Ucp2 Uhrf1 Vat1 Vps45 Wdr12 Wdr62 Wdr81 Wdsub1 Wfdc18 Wfikkn2 Rad51 Ypel2 Zfp947 Zswim8

Down-regulated or lower (236):
Nr4a1 Txk Tnfaip3 Crlf2 Zmym4 Bmyc Scaf11 Tfcp2 Cd86 Rif1 Tpk1 Pcgf1 Plk2 Gm10336 Ebag9 Gng2 Tent5a Bambi Pim3 Gpr174 Adam9 Scg5 Spin2c Cdh1 Rgs1
2010016I18Rik Cd160 Ceacam9 Gm527 Dusp6 3110068A07RIK Trim13 Slfn5 Ssh2 Ampd3 Mir17hg Rgs11 Amigo2 Dctd Dusp1 Lypd6b Nae1 Spop Ctse Cd69 Dlg3 Appl2 Celsr1 2900086B20Rik Hexim1
Mvb12b Rlf Cntrob H1f2 Id2 Hnrnph1 Mfhas1 Frmd4a Jun Foxk1 Gpsm1 Slc16a5 Ddx60 Tpm4 Paqr7 5430416N02Rik Fbxl4 Rsrc1 H2bc4 Bcor Bclaf3 Ets2 Klf11 Mrm1 Bcl10
Olfml3 Scfd2 Zfp566 Pias3 Hspa1b Zfp382 Ggta1 5930435M05Rik Rhob Ankrd50 Tmtc4 Tnk2 Zbtb35 Mier1 Wsb1 Itpr1 Csgalnact2 Smad7 Cnga1 Map4k3 Klf6 Lrrc75b Junb Ccdc102a 4930486L24Rik
Hivep1 Ggt5 Crim1 Frat2 Spred2 Myc Arhgap5 Wscd2 Casp8 Map3k8 Cxxc5 Igfbp4 5830428M24Rik Dnajb9 Arap2 Zrsr2-ps1 Zfp654 Krt10 Per2 Zscan18 Dpy19l4 Tsc22d1 Ankrd37 Nsg2 Eif2ak4
Mcur1 Prss12 Oat Ttc8 Sirt5 Fgfbp3 Rnf13 Chaserr Snora65 Slc12a2 Tusc1 Abcc4 Sgk1 Rpl22 Sytl2 STXBP3A Sfr1 Sfswap Dennd5a Maff Drc1 Ggt1 Klf4 Rasl11b Irf6
Magee1 Lpar6 Marchf3 Mars2 Tada2b Nap1l1 Snx9 Ramp3 Zmat1 Sirt1 Zfp647 Adcy7 Rufy2 Tanc1 Cd9 Rcn3 Tdrd7 Rbbp6 1700064E03Rik Mcoln3 Ttc28 Slc35g1 D530037H12Rik Man1c1 Bphl
Zfp708 Zfp658 Fosb Bltp1 Kbtbd2 Tmem88 Eml5 AU021760 Cdr2 Coro2a BB182297 Taf4 Morc3 Il6st Srsf7 Fos Mutyh Trappc8 Tnfaip8 D1Ertd448e Fbxo32 Galnt11 4921524J17Rik Ehbp1 Gas5
A930012M21Rik Ascc3 Il18r1 Kif16b Clk4 Cldn10 Ubxn7 Cbfb Gstcd A530021J07Rik Mex3b Sec24b Akap11 D130062J21Rik App Abcc1 Mex3c Tle1 Ice1 Ifrd1 Ust Ppp1r15a Cdc42 Mturn Spred1
Zfp146 Tnfrsf25 Tcp11l2 Pfn2 Rhebl1 Gprasp1 Pdlim1 Mllt10 Otud4 Rarg Rbm3

Gene set: Tsc1 Deficiency mouse GSE29797 sample 374
Study: GSE29797
